LJP008 A549 24H-PD-0325901-1.11
Homo sapiens, Enrichr library LINCS L1000 Chem Pert

Set type: genes differentially expressed after treatment with a drug or compound
Resource: https://clue.io/

Up-regulated or higher (55):
COL5A2, CRYAB, APOA1, EFNA1, TSKU, GSTA1, NUPR1, TPM2, MAF, OSR2, SPON2, IL32, MTSS1, FILIP1L, TNFSF13, SULT1C2, CDK19, PLEKHB1, COL4A1, PXDN, KCNK1, SYNGR3, TRAM2, ADAMTS1, NFIL3,
OBSL1, COL9A3, YPEL5, HMG20B, GLS, KDM5B, CYFIP2, NCK1, KRT14, DDAH2, EPS8L2, SOX4, FOSL2, TXNIP, CDKN1C, LDOC1, SCARB1, AKR1C3, COL1A1, DHCR7, TPD52L1, NREP, GLUL, DSP, SERPINE1,
LOX, SELENOP, DNAJB2, HMOX1, LSS

Down-regulated or lower (69):
- NR2F1 (nuclear receptor subfamily 2 group F member 1)
- MLPH (melanophilin)
- DTL (denticleless E3 ubiquitin protein ligase adapter)
- NPY (neuropeptide Y)
- PPAT (phosphoribosyl pyrophosphate amidotransferase)
- SFRP1 (secreted frizzled related protein 1)
- PCSK1 (proprotein convertase subtilisin/kexin type 1)
- CEACAM1 (CEA cell adhesion molecule 1)
- PMAIP1 (phorbol-12-myristate-13-acetate-induced protein 1)
- MCM6 (minichromosome maintenance complex component 6)
- PAK1IP1 (PAK1 interacting protein 1)
- RRM2 (ribonucleotide reductase regulatory subunit M2)
- EMP1 (epithelial membrane protein 1)
- C7 (complement C7)
- MCM4 (minichromosome maintenance complex component 4)
- ID1 (inhibitor of DNA binding 1)
- FRZB (frizzled related protein)
- HAT1 (histone acetyltransferase 1)
- SLIT2 (slit guidance ligand 2)
- FABP5 (fatty acid binding protein 5)
- PXMP2 (peroxisomal membrane protein 2)
- CDC25A (cell division cycle 25A)
- AKAP12 (A-kinase anchoring protein 12)
- GINS2 (GINS complex subunit 2)
- EPHA3 (EPH receptor A3)
- DUSP4 (dual specificity phosphatase 4)
- PRKCH (protein kinase C eta)
- EREG (epiregulin)
- ALDH1A3 (aldehyde dehydrogenase 1 family member A3)
- CCL2 (C-C motif chemokine ligand 2)
- CXCL8 (C-X-C motif chemokine ligand 8)
- FLRT2 (fibronectin leucine rich transmembrane protein 2)
- TFPI2 (tissue factor pathway inhibitor 2)
- RAP1GAP (RAP1 GTPase activating protein)
- TPBG (trophoblast glycoprotein)
- PTPN12 (protein tyrosine phosphatase non-receptor type 12)
- CXCL14 (C-X-C motif chemokine ligand 14)
- GALNT6 (polypeptide N-acetylgalactosaminyltransferase 6)
- CDC6 (cell division cycle 6)
- STX1A (syntaxin 1A)
- CEACAM6 (CEA cell adhesion molecule 6)
- PHLDA1 (pleckstrin homology like domain family A member 1)
- SPRY2 (sprouty RTK signaling antagonist 2)
- ETV1 (ETS variant transcription factor 1)
- RFC2 (replication factor C subunit 2)
- FOSL1 (FOS like 1, AP-1 transcription factor subunit)
- POLR1G (RNA polymerase I subunit G)
- EPHA2 (EPH receptor A2)
- RFC3 (replication factor C subunit 3)
- GINS1 (GINS complex subunit 1)
- GDF15 (growth differentiation factor 15)
- CHEK1 (checkpoint kinase 1)
- RFC5 (replication factor C subunit 5)
- ST3GAL5 (ST3 beta-galactoside alpha-2,3-sialyltransferase 5)
- CXCL1 (C-X-C motif chemokine ligand 1)
- STEAP1 (STEAP family member 1)
- ITGB5 (integrin subunit beta 5)
- TIPIN (TIMELESS interacting protein)
- HMGA2 (high mobility group AT-hook 2)
- ARL4C (ARF like GTPase 4C)
- PRIM1 (DNA primase subunit 1)
- TRIB3 (tribbles pseudokinase 3)
- SQOR (sulfide quinone oxidoreductase)
- EXOSC8 (exosome component 8)
- LMO3 (LIM domain only 3)
- ADORA2B (adenosine A2b receptor)
- CDCA4 (cell division cycle associated 4)
- IER3 (immediate early response 3)
- SLC35F2 (solute carrier family 35 member F2)
